Organism: Mus musculus
Source: Enrichr library Gene Perturbations from GEO
Set type: genes differentially expressed after knockdown, knockout, mutation or overexpression of the named gene
Resource: http://www.ncbi.nlm.nih.gov/geo/

Up-regulated or higher (366):
Rhoq, Tars1, Rspo2, Bgn, Kdelr1, Ptms, Itm2c, Gas6, Arglu1, Snx4, Sqle, Gpx7, Igsf10, Rpl18, Surf4, Dstn, Vkorc1, Reck, Amot, P3h3, Lamp2, Col6a1, Ptp4a1, Hdlbp, Eprs1,
Gstm1, Rps3, Ly6a, Ak1, Rps28, Sec61b, Cstb, Gas1, Ndufa7, Ilf3, Scd2, Ddit3, Septin7, Csrp1, Brk1, Sdc2, Gm10221, Serpina3g, Tmsb4x, Tagln, Cdc42, Btf3, Il6st, Sh3bgrl, Dync1h1,
Cavin3, Plac8, Pmp22, B2m, Nckap1, Idh1, Eif2s3x, Lox, S100a10, Rnaset2a, Anxa8, Meg3, Rps3a1, Tsc22d1, Rpl27a-ps4, Fkbp9, Gabarap, Ndfip1, Postn, Snai2, Eif3c, Atp6v1g1, Rps7, Prnp, Col11a1,
Ergic3, H19, Mtch2, Copz2, Ephx1, Eci2, Slc25a39, Prrx2, Timp3, Gaa, Saraf, Hmgn2-ps1, Mgp, Mxd4, Atp5c1-ps, Aco2, Rpl6, Kctd12, H1f2, Rps27rt, Bpnt2, Rps27a, Mest, Pcolce, Mcrip1,
Osmr, Ddx17, Acaa2, Ghitm, Tmem119, Pnrc2, Prkar1a, Tbrg1, Zmynd11, Slc39a7, Dlk1, GM19491, Sec13, Pdia3, Cdo1, Nptn, Morf4l1, Slirp, Serp1, Lamp1, Islr, Rpl34, Fam162a, Ly6c1, Cltc,
Eef2, Creb3l1, Maged1, Oxct1, Pkd2, Sparc, Swi5, Phldb2, Cpe, Il11ra3, Calml4, Slc3a2, Gsn, Ifi27, Ctsd, Cpt1a, Cnpy2, Laptm4a, Serpinh1, Thbs2, Lima1, Fam120a, Sar1a, Cox6a1, Mpp1,
Arl6ip1, Glce, Rps18-ps6, Atraid, Tpm1, Cd99, Uqcrq, Hk1, Hmgcs1, Gars1, Ech1, Svil, Cnn3, Akr1a1, Lgals3bp, Cd47, Pabpc1, Vps28, Nid2, Hspa9, Tmod3, Tmem43, Fscn1, Angptl2, Zfp36l1,
Sun2, Ogn, Fbln2, Atf4, Cyp1b1, Rplp1, Id3, Rps15a, Gng5, Ctnnb1, Copa, Nsa2, Gorasp2, Fbn1, Wls, Col1a1, Myadm, Tspan4, Mgst1, Rbp1, Smarca2, Tab2, Ppp3ca, Nucb1, Clic4,
Atxn10, Rpl36, Serpinf1, Sec31a, Rhob, BC004004, Calu, Wdr1, Arl1, Rars2, Hmgn1, Txndc5, Apbb1ip, GM20341, Atp5mj, Sec61g, Col5a1, Dscaml1, Ttc3, 2210419D22Rik, Lims1, Igfbp6, Phlda3, Pdrg1, Rps5,
Col5a2, Stbd1, Ftl1-ps2, Gstp1, Selenof, MARC2, Actg2, Synpo, Krtcap2, Arl2bp, Lpp, Ifitm3, Shisa5, Mmp14, Cd164, Plat, Dipk2a, Gm15772, Marcks, Nisch, Pcdhga10, Ccng1, Col6a2, Rsrp1, Serpine2,
Sptbn1, H2bc4, Ahnak, Cd63, Clec11a, Rpl7, Col6a3, Ssrp1, Ccn4, Ptx3, Rnf181, Ccn5, Fhl1, Acta2, Ltbp2, Gadd45g, Ostc, Sptan1, St3gal5, Gnai2, Il1rn, Sem1, Hif1a, Lxn, Ubc,
Mcfd2, Ugt1a10, Zmat3, Eid1, Slc25a4, Elovl5, Ski, Nedd4, Arf4, Crtap, Col3a1, Gm11353, Jak1, Ahcyl1, Uqcr10, Sod1, Ppic, Col1a2, Slc1a4, Cops6, Lrp1, Nt5dc2, Ap3d1, Asns, Atf5,
Snx3, Psph, Ndufs2, Sqstm1, Mdfic, Kdelr3, Cxcl12, Dlg1, Slc7a5, Pcbp2, Gadd45a, Ddb1, Fads1, Col4a2, Pck2, Smad6, Nars1, Nrp1, Trib3, Rcn1, Gm5643, Serinc3, Smdt1, Vcan, Aars1,
Pip4p2, H3f3b, Emb, Morf4l2, Perp, Sfrp2, Thbs1, Fstl1, Prss23, Glrx3, Atp6v0d1, Rpl7a, Rps19, Cox7a2l, Ddit4, Ndufs3, Hsd17b12, Itm2b, Ccn3, Rpl19, Col4a1, Stmp1, Gnas, Npr3, Csrp2,
Tmed3, 9530068E07Rik, Rps23, Armcx2, Cct4, Akirin2, Marchf5, Rrbp1, Tuba1a, Tmem45a, Phpt1, Lmo7, App, Rpsa-ps10, Flot1, Yipf5

Down-regulated or lower (234):
Otud4, Eef1a1, Snrpd2, Gpc1, Pnpla2, Fkbp1a, Nes, Cck, Ell2, Fosl1, Rpl5, Msln, Tmsb10, Tgif1, Prl2c3, Fkbp5, Actg1, Ube2s, Ugdh, Gm7334, Lgals1, Eif6, Tuba1b, Txn1, Nutf2,
Pkm, Gm11847, Nhp2, Ybx3, Lama5, Mfge8, Anxa3, H2-K1, Ier3, Nek7, BC094435, Cebpb, Cryab, Twist2, Pdia6, Hspa8, Anp32e, Cxcl5, Atp6v0e2, Hdgf, Cct7, Calm1, Basp1, Kif23, Gap43,
Hspd1, Ankrd1, Cebpd, Cdk1, Cks1b, Ldha, Pgk1, U2af2, Atp1b3, Rplp0, Cd24a, Il1rl1, Jpt1, Rasa1, Anxa5, Nucleolin, Uchl1, Polm, Errfi1, Odc1, Clic1, Ect2, Avpi1, Ngef, Ran,
Llgl1, Ggct, Serpinb6a, Myl12a, Hsp90aa1, Ppa1, Apex1, Tpt1, Lmna, Nfe2l2, Ormdl2, Arpc2, Hopx, S100a11, Eps8, Cst3, Rps2, Srsf2, Anln, H2ac6, Actb, Ugcg, Tpm4, Cited2, Tubb5,
Ahcy, Aqp1, Ethe1, Cystm1, Psma7, Prl2c2, Cp, Manf, Retreg1, Rtn4, Hsp90b1, Plaur, Plac9, Asf1b, Hspa4l, Procr, Snrpe, Rpl41, Prdx6b, Mcm3, Igf2bp2, Dcn, Cd14, Upp1, Crip1,
Fxyd5, Cdk2ap2, Sgk1, Hmga2, Ctsl, Mtpn, LOC67527, Kcnn4, U90926, H2-D1, Spp1, C3, Areg, Eno1b, Slc2a1, Alad, Nfkb1, Klf5, Ptma, Itga3, Gsr, Dhrs1, Pdpn, Rnf11, Hspa5,
Plin2, Erh, Ampd3, Hsp90ab1, Cxcl1, Fst, Hmgb3, Uck2, Tmem176b, Arhgdia, Emp1, Has1, Slpi, Sat1, Polr2f, Ptgs2, Kcnk2, Timp1, Ppp1r18, H2ax, Ywhah, Ubb, Ptgs1, Tspan9, Ccl2,
Rps24, Gsto1, Ywhaq, Cdh2, Pls3, Tuba1c, Il6, Hmgn5, Ly6e, Prc1, Dab2, Rps6, Htra1, Tagln2, S100a4, Cd9, Glrx, Lgals3, Lbr, Gja1, Mcm7, Btg1, H2az1, Mapk6, Hbegf,
Vasp, Phlda1, Ptges, Dbndd2, Plk3, Prdx6, Cog6, Tubb6, Gapdh, Col8a1, Syngr1, Pcna, Mycn, Ppia, Nab1, Mbnl1, Epha2, Ramp3, 3830403N18Rik, Acot7, Tpi1, Ereg, Ap1s1, Ezr, Lats2,
Cavin2, Foxm1, Mt1, Cfl1, Sema4b, Ppp1r14b, Mt2, Prrx1, S100a6

Set: Ksr1 knockout mouse GSE28228 sample 1912
Study: GSE28228
